# Wild Wt Aag Elp1 GSE129009 1

Organism: Homo sapiens
Source: Enrichr library RNAseq Automatic GEO Signatures Human
Set type: genes differentially expressed between conditions of a GEO RNA-seq study

Up-regulated or higher (250):
NOVA2 PLEKHA6 SKIDA1 OAS3 SMPDL3B GCC1 CCDC136 COQ9 BAIAP2L1 ZNF319 PODXL GLT8D2 SCUBE1 MYO5B C1orf56 FEZ1 ZC3HC1 ARAP3 PRUNE2 NELL2 FGFR2 PSME3IP1 ISM2 ADGRE5 ZNF112
CASP7 IRX6 NPTX2 CCND1 RIMS2 SLITRK3 CDH3 CAVIN1 FRRS1L MARVELD2 IFIT5 DOCK4 ZNF134 CYP2E1 KIFC3 POLR2C ALDH1A2 LOXL1 TBC1D30 GLRB RFLNB EDA2R ZNF304 IGF2 CDH23
ZNF222 CPPED1 NFASC SND1 SYT9 BBS2 ERAP2 TSPAN11 ZNF419 SLC13A3 LMCD1 NRBP1 SCN4B GINS3 CD19 PCDH10 PCDH7 ZNF749 DTX3 LAMA3 BTN3A3 RAP1GAP NRCAM GFI1 HAND1
HLA-DPB1 HEYL RP11-298I3.5 TMEM179 PRSS12 HERPUD1 MCM7 GPR50 ARL2BP MMP15 NTRK2 TMEM255A FYCO1 AP1S1 CUX1 CXCR4 AHCYL2 AMFR MORC2 SV2A UTP6 WWP2 CPNE2 SYT17 LAMB1
PTPN3 ZNF773 ADAM21 SDC1 KALRN GOT2 TMEM38A ITPRIP GADD45B ZSCAN18 CYB561 GMPR MFSD11 DHRS3 LRATD2 RAB3B ATP2B3 MT2A CA2 XPNPEP1 RBM20 GALNT14 KATNB1 NRXN2 CUZD1
ST7 FADS1 APOL2 TRPV3 CAMK2B ADPRH LMTK2 PLEKHB1 TCAM1P ADGRG2 PRKCB FA2H RASGEF1A ZNF226 CRTAC1 MYC BAG3 ATP5MF OGFOD1 SLIT1 LMOD1 ZNF227 C11orf96 CIAPIN1 HPCAL4
CDC42BPG ITGA9 PPP1R10 FOXA1 KHDRBS3 ABTB2 RASD2 KRT8 KCNA2 AMIGO1 ZNF416 KIAA0040 RSPRY1 NPTX1 RAP1GAP2 PIERCE1 NPTXR FAM24B HECW1 LIAT1 TRIM47 IER5 ERBB3 RAB11FIP1 TES
SYNM TRIM56 DMTN HLA-DOA KIF5C GNAO1 GBA1 KCND3 GAB3 UNCX ZNF550 CFAP20 CD72 CSNK2A2 RBL2 SUSD4 EGR1 SPMIP5 CPT1A NUTM2A LGALS3BP RNF43 ESRP2 ADAMTS1 GARIN5A
NLRC5 HLA-DRB5 ORAI2 GIPC3 POP7 CSRP1 PRRT4 USB1 CDH1 IGSF21 NMNAT2 NR2E1 SHISAL1 CAV1 ULK2 SLC5A5 TPRG1L DNAAF3 DOK4 DUSP5 TNNT1 GABBR2 SMN1 RUNX3 LRATD1
NDRG4 PXDN SLC4A8 BTG2 ZNF329 FAM3C2P NUP93 LPCAT2 SYT11 ARPC1A ADM PFKP COPS6 ZNF3 TSPAN33 CFAP263 DCHS1 RNF213 NEFM EPHA10 ZNF256 MMP2 EPOP ZNF547 TRRAP

Down-regulated or lower (250):
CDK19, SREK1, H3-3A, COG6, BORA, TSPYL1, ZNF429, NHSL1, TSC22D1, SCCPDH, CKAP2, MGST1, CEP43, SMAD9, TMEM181, ALDH1L2, NCAM2, EYA4, TRMT13, MARK1, SLC35F1, RAD50, LTV1, RNF6, NAA16,
PSAT1, QKI, MAGEA6, SLC7A1, NUP58, SUGT1, ACAT2, RP11-673C5.1, TXNDC9, PERP, ARL6IP6, NWD2, TFB2M, GPR180, CPS1, NAP1L3, WDFY2, CLCN4, RPL22L1, HTATIP2, ZC3HAV1L, COPS8, TATDN2P2, ZNF117, SEC63,
NDFIP2, PCMT1, ABRACL, PDE10A, SMYD3, NUS1, HSPH1, TFB1M, EPB41L2, AFDN, FN1, MICU2, NEK3, AKAP7, IPO5, KLF12, ZMYM2, MIPEP, MRPL18, ZNF44, SERTM1, SERAC1, USPL1, SLC16A2, STMN2,
RB1, FBXO5, TUBE1, EBPL, TCP1, CTD-2561J22.2, STXBP5, RCBTB1, GTF2H2B, SKA3, KBTBD6, MCM9, DCBLD1, ZNF100, USP51, PHACTR2, CDADC1, TMEM237, MAGEB2, TGDS, MED23, ECHDC1, SFT2D1, H1-0, RNF146,
MPHOSPH8, MPC1, MBTPS1, ZNF700, UFM1, FBXO30, TTF2, EDNRB, WBP4, SERPINF1, MTMR6, POLR1D, N4BP2L2, GTF3C6, ARID1B, PPIL4, TPT1, ZNF695, LATS1, SAP18, ZMYM5, SETDB2, KLRA1P, ZNF83, WDFY1,
HBS1L, CTD-2331H12.8, NT5DC1, CENPW, FYN, MRE11, VPS36, FH, NUP43, HDAC2, EXOSC8, ZC3H13, AIG1, SHPRH, PLAGL1, WASF1, RAP2A, MTRF1L, XPO4, CPAP, FUCA2, DZIP1, TPGS2, TTN, ZNF672,
PSPC1, AGPAT4, STX7, ZNF708, SOD2, IFT88, BCAT1, OGT, SPART, SUSD5, FZD10, TSPYL4, MSL3B, HEBP2, ZNF426, SASH1, NUDT15, RFXAP, ATP5MC3, GPC6, PROSER1, PARP4, DCPH1, GPALPP1, POU4F1,
GOT1, ZNF37BP, SULF1, SPARC, DIAPH3, PPP1R7, BROX, PDE6D, LRP11, EZR, NBEA, PPIL3, SERPINE2, ABI2, UTP14C, CLN5, PAN3, RFC3, MRPL57, RPF2, MED4, ATIC, SLC25A30, EMILIN2, TTC3P1,
FLT1, ITM2B, RNF217, CDK8, ANKLE2, SACS, RP11-488L18.4, LNX2, TRA2A, TWIST2, NHLRC3, MTHFD1L, ZNF28, HNRNPA3, ZNF493, RPL21, SLC7A11, SUCLA2, ZNF320, ESD, AHCTF1, POMP, ZNF496, MTARC2, HMGB1,
UBL3, EPRS1, CALCB, SYNJ2, HDDC2, ZDHHC20, MTARC1, MRPS31, KCTD12, RWDD1, STK24, RPRD1A, ZNF738, MFAP2, COG3, LATS2, ZUP1, RBM26, HORMAD1, GTF3A, GTF2H5, EIF1, SLAIN1, REPS1, GPCPD1

Study: GSE129009
